Organism: Homo sapiens
Source: Harmonizome dataset Tahoe Therapeutics Tahoe 100M Perturbation Atlas
Set type: drug perturbation
Association: gene-drug perturbation associations by differential expression of gene following drug perturbation
Measurement: gene expression by RNA-seq

Increased expression (100):
- AKAP12 (A-kinase anchoring protein 12)
- DSPP (dentin sialophosphoprotein)
- ERRFI1 (ERBB receptor feedback inhibitor 1)
- SPTBN1 (spectrin beta, non-erythrocytic 1)
- SAMD4A (sterile alpha motif domain containing 4A)
- HIVEP2 (HIVEP zinc finger 2)
- ITGA2 (integrin subunit alpha 2)
- PLOD2 (procollagen-lysine,2-oxoglutarate 5-dioxygenase 2)
- GBE1 (1,4-alpha-glucan branching enzyme 1)
- MACF1 (microtubule actin crosslinking factor 1)
- VEGFA (vascular endothelial growth factor A)
- PEG3 (paternally expressed 3)
- MYH9 (myosin heavy chain 9)
- IGF2BP2 (insulin like growth factor 2 mRNA binding protein 2)
- EEF1A1 (eukaryotic translation elongation factor 1 alpha 1)
- HSP90AB1 (heat shock protein 90 alpha family class B member 1)
- DSCAM (DS cell adhesion molecule)
- EIF3A (eukaryotic translation initiation factor 3 subunit A)
- TRIO (trio Rho guanine nucleotide exchange factor)
- ASPH (aspartate beta-hydroxylase)
- TF (transferrin)
- PDLIM5 (PDZ and LIM domain 5)
- DST (dystonin)
- DTNA (dystrobrevin alpha)
- APLP2 (amyloid beta precursor like protein 2)
- ATXN1 (ataxin 1)
- FN1 (fibronectin 1)
- RAI14 (retinoic acid induced 14)
- RNASET2 (ribonuclease T2)
- NEDD4L (NEDD4 like E3 ubiquitin protein ligase)
- PLCB1 (phospholipase C beta 1)
- GOLGA4 (golgin A4)
- VMP1 (vacuole membrane protein 1)
- RALGAPA2 (Ral GTPase activating protein catalytic subunit alpha 2)
- TNS1 (tensin 1)
- AFF1 (ALF transcription elongation factor 1)
- ROBO1 (roundabout guidance receptor 1)
- P4HA1 (prolyl 4-hydroxylase subunit alpha 1)
- SERPINE1 (serpin family E member 1)
- AHNAK (AHNAK nucleoprotein)
- DCBLD2 (discoidin, CUB and LCCL domain containing 2)
- AFDN (afadin, adherens junction formation factor)
- FHIP1A (FHF complex subunit HOOK interacting protein 1A)
- MBNL2 (muscleblind like splicing regulator 2)
- ITGA6 (integrin subunit alpha 6)
- ANO6 (anoctamin 6)
- FAT1 (FAT atypical cadherin 1)
- USP47 (ubiquitin specific peptidase 47)
- DIP2B (DIP2 acetate--CoA ligase B (putative))
- FLNB (filamin B)
- LPP (LIM domain containing preferred translocation partner in lipoma)
- KIF1B (kinesin family member 1B)
- MAGI2 (membrane associated guanylate kinase, WW and PDZ domain containing 2)
- CRIM1 (cysteine rich transmembrane BMP regulator 1)
- CAPZB (capping actin protein of muscle Z-line subunit beta)
- FRMD5 (FERM domain containing 5)
- INSIG2 (insulin induced gene 2)
- SMAD3 (SMAD family member 3)
- PICALM (phosphatidylinositol binding clathrin assembly protein)
- AGAP1 (ArfGAP with GTPase domain, ankyrin repeat and PH domain 1)
- FOXP1 (forkhead box P1)
- SVIL (supervillin)
- LMO7 (LIM domain 7)
- ADAM9 (ADAM metallopeptidase domain 9)
- FAM107B (family with sequence similarity 107 member B)
- PTK2 (protein tyrosine kinase 2)
- KMT2E (lysine methyltransferase 2E (inactive))
- PHF3 (PHD finger protein 3)
- ENO1 (enolase 1)
- NEDD9 (neural precursor cell expressed, developmentally down-regulated 9)
- MYO1B (myosin IB)
- CHST15 (carbohydrate sulfotransferase 15)
- DOCK4 (dedicator of cytokinesis 4)
- HNRNPA2B1 (heterogeneous nuclear ribonucleoprotein A2/B1)
- MBNL1 (muscleblind like splicing regulator 1)
- SLC2A3 (solute carrier family 2 member 3)
- HSPH1 (heat shock protein family H (Hsp110) member 1)
- CLIC4 (CLIC family member 4)
- FNDC3B (fibronectin type III domain containing 3B)
- PSME4 (proteasome activator subunit 4)
- ARHGAP21 (Rho GTPase activating protein 21)
- TOP1 (DNA topoisomerase I)
- LAMB1 (laminin subunit beta 1)
- USP34 (ubiquitin specific peptidase 34)
- RPL3 (ribosomal protein L3)
- FMNL2 (formin like 2)
- PPARD (peroxisome proliferator activated receptor delta)
- ABTB2 (ankyrin repeat and BTB domain containing 2)
- MAP4K4 (mitogen-activated protein kinase kinase kinase kinase 4)
- PITPNC1 (phosphatidylinositol transfer protein cytoplasmic 1)
- PTPRN2 (protein tyrosine phosphatase receptor type N2)
- TNS3 (tensin 3)
- HNRNPU (heterogeneous nuclear ribonucleoprotein U)
- RBM39 (RNA binding motif protein 39)
- ARIH1 (ariadne RBR E3 ubiquitin protein ligase 1)
- TBC1D8 (TBC1 domain family member 8)
- EHBP1 (EH domain binding protein 1)
- CAMTA1 (calmodulin binding transcription activator 1)
- PTTG1IP (PTTG1 interacting protein)
- RUNX1 (RUNX family transcription factor 1)

Decreased expression (100):
- IGF2 (insulin like growth factor 2)
- MT2A (metallothionein 2A)
- TPT1 (tumor protein, translationally-controlled 1)
- APOA2 (apolipoprotein A2)
- RPS24 (ribosomal protein S24)
- IGFBP1 (insulin like growth factor binding protein 1)
- GAPDH (glyceraldehyde-3-phosphate dehydrogenase)
- FTL (ferritin light chain)
- TIMP1 (TIMP metallopeptidase inhibitor 1)
- RPLP1 (ribosomal protein lateral stalk subunit P1)
- RPL37A (ribosomal protein L37a)
- RPL11 (ribosomal protein L11)
- RPL35A (ribosomal protein L35a)
- RPS8 (ribosomal protein S8)
- SERPINA3 (serpin family A member 3)
- RPLP2 (ribosomal protein lateral stalk subunit P2)
- RPL31 (ribosomal protein L31)
- RPS27A (ribosomal protein S27a)
- RPS29 (ribosomal protein S29)
- RPS13 (ribosomal protein S13)
- RPS19 (ribosomal protein S19)
- RPL23 (ribosomal protein L23)
- RPL9 (ribosomal protein L9)
- EGR1 (early growth response 1)
- RPL26 (ribosomal protein L26)
- RPS16 (ribosomal protein S16)
- PTMA (prothymosin alpha)
- LRMDA (leucine rich melanocyte differentiation associated)
- IER3 (immediate early response 3)
- RPS3 (ribosomal protein S3)
- RPL38 (ribosomal protein L38)
- RPS14 (ribosomal protein S14)
- RPS23 (ribosomal protein S23)
- ISG15 (ISG15 ubiquitin like modifier)
- RPS10 (ribosomal protein S10)
- SOX5 (SRY-box transcription factor 5)
- GPC3 (glypican 3)
- RPS21 (ribosomal protein S21)
- APOC1 (apolipoprotein C1)
- APOE (apolipoprotein E)
- APOB (apolipoprotein B)
- VCL (vinculin)
- RACK1 (receptor for activated C kinase 1)
- AHSG (alpha 2-HS glycoprotein)
- RPL7A (ribosomal protein L7a)
- DHRS2 (dehydrogenase/reductase 2)
- S100A9 (S100 calcium binding protein A9)
- RPL12 (ribosomal protein L12)
- RPS25 (ribosomal protein S25)
- RPLP0 (ribosomal protein lateral stalk subunit P0)
- TMSB10 (thymosin beta 10)
- TNFSF14 (TNF superfamily member 14)
- RPS12 (ribosomal protein S12)
- RPL36A (ribosomal protein L36a)
- MYL12A (myosin light chain 12A)
- RPL30 (ribosomal protein L30)
- RPS6 (ribosomal protein S6)
- RPL34 (ribosomal protein L34)
- IFI6 (interferon alpha inducible protein 6)
- RPL5 (ribosomal protein L5)
- PLA2G2A (phospholipase A2 group IIA)
- EIF1 (eukaryotic translation initiation factor 1)
- STAT1 (signal transducer and activator of transcription 1)
- CST3 (cystatin C)
- MX2 (MX dynamin like GTPase 2)
- B2M (beta-2-microglobulin)
- HSP90B1 (heat shock protein 90 beta family member 1)
- C3 (complement C3)
- ID1 (inhibitor of DNA binding 1)
- GDF15 (growth differentiation factor 15)
- RPL27 (ribosomal protein L27)
- RPS15 (ribosomal protein S15)
- SLC6A14 (solute carrier family 6 member 14)
- RPS17 (ribosomal protein S17)
- RPL36 (ribosomal protein L36)
- GNAQ (G protein subunit alpha q)
- RPS5 (ribosomal protein S5)
- CAMK2N1 (calcium/calmodulin dependent protein kinase II inhibitor 1)
- SCD (stearoyl-CoA desaturase)
- H3-3B (H3.3 histone B)
- RPL15 (ribosomal protein L15)
- KPNB1 (karyopherin subunit beta 1)
- AMBP (alpha-1-microglobulin/bikunin precursor)
- RPL37 (ribosomal protein L37)
- RPS11 (ribosomal protein S11)
- IFIH1 (interferon induced with helicase C domain 1)
- ACSS3 (acyl-CoA synthetase short chain family member 3)
- ITIH2 (inter-alpha-trypsin inhibitor heavy chain 2)
- IFITM1 (interferon induced transmembrane protein 1)
- IFITM3 (interferon induced transmembrane protein 3)
- RPL32 (ribosomal protein L32)
- RPL7 (ribosomal protein L7)
- PLIN2 (perilipin 2)
- RPL19 (ribosomal protein L19)
- APOC2 (apolipoprotein C2)
- EML4 (EMAP like 4)
- CHCHD2 (coiled-coil-helix-coiled-coil-helix domain containing 2)
- ANGPTL8 (angiopoietin like 8)
- RPL10A (ribosomal protein L10a)
- EIF2AK2 (eukaryotic translation initiation factor 2 alpha kinase 2)

Gene set: Pasireotide (acetate)_HepG2/C3A
Pasireotide (acetate) perturbation in HepG2/C3A cell line (Tahoe Therapeutics)
